# CPC009 MCF7 6H-stk661558-10.0

Organism: Homo sapiens
Source: Enrichr library LINCS L1000 Chem Pert
Set type: genes differentially expressed after treatment with a drug or compound
Resource: https://clue.io/

Up-regulated or higher (45):
AAK1 ADH5 AHNAK AK2 ARHGAP22 ARHGEF17 ARHGEF2 ATXN2L CA14 CACYBP CDK6 CEP135 CHST3 COMMD8 CROCC ECD EDA FFAR2 FRS2 GINS1 GYG2 HS3ST1 IGFBP1 IGFBP2 LSM14A
NRG1 NUDT21 OXA1L POLR1HASP PPP2R5D TM4SF1 TRIM13 ZNF839 ZNF84 ZNF93 ZNHIT1 ZNHIT2 ZNRF4 ZP2 ZPBP ZRSR2 ZSCAN12 ZSCAN16 ZYX ZZEF1

Down-regulated or lower (42):
- P2RY2 (purinergic receptor P2Y2)
- APOOL (apolipoprotein O like)
- RBCK1 (RANBP2-type and C3HC4-type zinc finger containing 1)
- ZWILCH (zwilch kinetochore protein)
- CNGB1 (cyclic nucleotide gated channel subunit beta 1)
- P2RY14 (purinergic receptor P2Y14)
- CLEC1B (C-type lectin domain family 1 member B)
- CYP2E1 (cytochrome P450 family 2 subfamily E member 1)
- IFI44L (interferon induced protein 44 like)
- EPB41L2 (erythrocyte membrane protein band 4.1 like 2)
- ALDH6A1 (aldehyde dehydrogenase 6 family member A1)
- APOA1 (apolipoprotein A1)
- DCSTAMP (dendrocyte expressed seven transmembrane protein)
- IFT122 (intraflagellar transport 122)
- PSME4 (proteasome activator subunit 4)
- CNOT8 (CCR4-NOT transcription complex subunit 8)
- MEAK7 (MTOR associated protein MEAK7)
- CNOT3 (CCR4-NOT transcription complex subunit 3)
- BDH2 (3-hydroxybutyrate dehydrogenase 2)
- IDH3A (isocitrate dehydrogenase (NAD(+)) 3 catalytic subunit alpha)
- WDR83OS (WD repeat domain 83 opposite strand)
- ECPAS (Ecm29 proteasome adaptor and scaffold)
- TAPBPL (TAP binding protein like)
- SGCB (sarcoglycan beta)
- ZNF329 (zinc finger protein 329)
- ANKRA2 (ankyrin repeat family A member 2)
- IDUA (alpha-L-iduronidase)
- ITGA2 (integrin subunit alpha 2)
- MYO1F (myosin IF)
- ALDOA (aldolase, fructose-bisphosphate A)
- ITGB2 (integrin subunit beta 2)
- ACTL8 (actin like 8)
- INVS (inversin)
- RNF34 (ring finger protein 34)
- KIAA0319L (KIAA0319 like)
- LARP1 (La ribonucleoprotein 1, translational regulator)
- ITSN1 (intersectin 1)
- COL4A6 (collagen type IV alpha 6 chain)
- ATXN2 (ataxin 2)
- TADA3 (transcriptional adaptor 3)
- COX17 (cytochrome c oxidase copper chaperone COX17)
- EML3 (EMAP like 3)
